# CPC006 A375 24H-le 135-20.0

Organism: Homo sapiens
Source: Enrichr library LINCS L1000 Chem Pert
Set type: genes differentially expressed after treatment with a drug or compound
Resource: https://clue.io/

Up-regulated or higher (183):
EPN2, ARL4A, DTX3, NOSIP, FBXL12, TCP10L3, B4GALT4, DOCK9, DARS1, CCDC144A, DDIT4, ASRGL1, FUT1, PTK2B, DRD2, GTF2H2B, MAIP1, CYP2W1, DTNA, UBE2C, C5, ELAVL2, MVB12B, CA14, EPB41L2,
JUN, HHLA1, ALDH7A1, VAV3, IGFBP1, NPAS2, CXCR5, ANP32A, HSD17B11, TANC2, CDHR1, WASHC3, PPEF2, KRT5, ITGB5, ALDH1L1, CCDC91, DBH, SLC25A13, ZNF10, CHEK1, DDX28, P2RY14, PKP3, RAB15,
EDA, KIF5C, H4C4, VWA7, DAP, CFH, RGS9, DNMT3L, C11orf71, SYNGR3, CHRNA9, GRIK1, AIRIM, MPIG6B, DNAH9, BTF3P11, ING1, BUB1, GRID2, BRD3OS, TGFB2, HECW1, ZNF512B, ARID5A, FERRY3,
MTCL1, UNC93B1, BTNL2, STXBP1, SYK, HNRNPM, MAGOHB, GDI2, CCDC59, ACTL7A, AP2S1, DPM2, ENC1, CDH3, SYTL2, CTBP2, NR1H2, ASPH, STAT3, POLE2, INF2, AKR1B1, THAP11, CEP72, CORO1A,
ARID5B, COL8A2, RBM15B, ATP11A, SLC27A3, ASB4, CERS4, CORIN, CDC14A, TCERG1, AGO2, ACP1, ARHGEF3, HNRNPAB, NR0B2, FOXRED2, AGPAT1, CDKN3, ALOX15, GRM4, COMMD4, PLS1, GAR1, ADCY2, HLF,
DGCR6L, CAP1, ID2, CAV2, CCL25, DCAF10, CAT, UBQLN2, CNOT8, PROS1, GNL3L, AKR1C2, KCND2, GABRA3, HDAC1, JPT2, MOCS2, OAT, FAM13B, SDHAF3, CCND1, HEMK1, AMHR2, DAPK1, TRAM2,
TALDO1, HCRTR2, CEP83, EZH1, EDEM3, ERG, TATDN2, HNF4G, DYNC2LI1, SGF29, CBFA2T3, NR0B1, GTSE1, GPD2, APOE, ERLIN1, ENTREP3, ANXA11, CHMP4A, ALG8, PRKAG2, HACL2, TOX4, EPOR, C2CD5,
CBLL1, BAX, MNAT1, GPX1, FBXO9, HAVCR1, AKR1C3, RFC5

Down-regulated or lower (185):
FXR2, GPR25, PGM1, DBI, COL16A1, CLDN9, GM2A, ATP5MJ, COPS7B, EPHA4, BRIX1, ZSCAN2, PRUNE1, ADCY1, ARHGEF10, RPN1, ELMO1, KCNA6, WASF3, FXYD3, TIMM17B, CHD3, ASB1, GABRG2, CADM4,
EGFL6, CEBPB, KIFBP, CAPRIN1, ACTR5, CDC14A, RAC2, PIGB, COPZ1, ATG12, COX5B, ARHGAP33, MTFR1, CHIC2, FUBP1, MYL9, ABCC8, ATP6V1D, DNAJC1, APAF1, GPATCH3, FCAR, AAMDC, ANKRD27, CDH18,
IFNA14, PIK3R3, CENPA, DLX4, CDC14B, H2AC6, SATB1, DAG1, ARMC9, HMG20B, CALR, GP2, ARHGAP25, HROB, CD47, PPARD, ACTB, FERMT2, TMCO1, ADAM5, GK, ATP5PB, GHR, GMPR2, COL10A1,
DDX27, HGF, ATP8B4, EIF5A, ATM, EIF4G1, ENOPH1, ADRB3, CD69, ZSCAN18, GSTA1, H2AC8, GABRR2, ADGRE3, CD6, ANXA5, CASP10, DUSP3, IGF1R, ARHGEF40, TWF2, COPE, BCLAF1, CLN3, GRK3,
ADO, ASB8, HBB, LSR, NENF, ACAD8, ASAP3, DAXX, ACOT13, GPLD1, CAPNS1, CNPY2, CCL22, BTN3A1, GTF2A1, CNIH1, DBN1, KNOP1, IGFBP6, P4HA2, ZC2HC1C, GUCA2B, CCNC, FGF18, SACK1E,
EGFR, DEGS1, ANKRD36BP2, ARHGDIB, APPBP2, STAT5B, TFDP1, CLEC7A, FDFT1, ATP2B1, AP4S1, DNPH1, CD84, NGRN, OXCT1, H2AZ2, CHKA, CCHCR1, COPG1, CD86, AICDA, COPS8, COA1, CDC25A, CEACAM5,
EBP, ALOX5AP, CRKL, APLNR, IKBKE, CDKL5, GRIN1, PSME2, NTRK2, COL5A1, CDH4, CHML, H2BC5, CYP2D6, MTA1, PUF60, FRAT2, AJAP1, COL4A6, CIC, PCM1, C2CD2, GFI1B, CR2, ARMC8,
CPNE6, CHRNA4, CES3, ADGRB3, ITGB5, BCL7A, CDC123, GZMH, EHBP1, CNTLN
